Organism: Homo sapiens
Source: Enrichr library LINCS L1000 Chem Pert Consensus Sigs
Set type: genes differentially expressed after treatment with a drug or compound
Resource: https://maayanlab.cloud/sigcom-lincs/#/Download

Up-regulated or higher (247):
ACADVL, ACIN1, ACTA1, ADAR, AKT1, ALG6, ANAPC2, ANKRD27, ASAP3, ASMTL, BCAM, BCAT2, BEX3, BLMH, BMS1, BRIX1, BST2, CASP3, CBX1, CCDC28B, CCDC86, CCNB1, CD74, CDC20, CDC25A,
CDK2AP1, CFB, CHI3L2, CHPF2, CILP, CIZ1, CKM, CLTC, CLUH, COL11A1, COL16A1, COL1A2, COL3A1, COL4A5, COL5A1, COL5A2, COL9A2, CPB1, CRTC3, CSF1, CSF2RB, CTNND1, CXCL10, CXCL11, CXCL13,
CXCL5, DDX21, DHX15, DKC1, DNAAF5, DNAJA1, DNAJA3, DNTTIP2, EBI3, EDRF1, EFHD1, EIF1AY, EIF3B, ELAC2, EMID1, ERBB2, ETNK2, EZH2, FAM193A, FAM50A, FASTKD3, FCER1A, FEN1, FHOD1, FTH1,
FUT1, GABRE, GAPDH, GBP1, GCLM, GPR88, GRWD1, GYS1, HMG20B, HOXC10, HOXC6, HSPA1A, HSPA8, HSPG2, HTATSF1, ICE1, IDO1, IFI44, IFI44L, IFIH1, IFIT1, IFIT3, IGHMBP2, IGSF3, IKBKE,
ILF2, INPPL1, ISYNA1, JMJD6, KDM1A, KDM5D, KEAP1, KLHDC10, KLHL41, LAMP5, LAP3, LAPTM4B, LARP4, LEF1, LRRC15, LY6E, MAF, MAGEA12, MAGEA3, MAGEA4, MAGEA6, MAP3K5, MAP7, MAST2, MB,
MCM3, MCM6, MCM7, MEST, MFAP2, MLLT11, MMP11, MPPED2, MRPS2, MRPS30, MSX1, MXRA5, NAT1, NAT10, NFKBIA, NID2, NOL11, NOTCH2, NRCAM, NSFL1C, NUP62, NVL, NXN, NXT2, NYNRIN,
OBSL1, OLFML2A, OXA1L, P3H1, PAFAH1B1, PARP12, PAXIP1, PCGF3, PCLAF, PDGFD, PDZRN3, PFAS, PI15, PIEZO2, PIR, PLXNC1, PNN, PODXL, POLE2, POLR2B, POLRMT, POSTN, PPIF, PRDX1, PRPF8,
PRR5, PSMA3, PSMB2, PSMB3, PSMB5, PSMC2, PSMD1, PSMD11, PSMD2, PTK7, PTOV1, PXDN, QPRT, RAB8A, RABEP1, RBM25, RBM28, RBM6, REC8, RET, REXO2, RHOBTB3, RPAP3, RPL10, RPS4Y1,
RSAD2, RTN2, RUFY1, RYR1, SERPINH1, SFRP4, SHOX2, SLC25A13, SNCAIP, SNRNP70, SQSTM1, SRC, SRM, SRRT, STAP2, SUPV3L1, SYNPO, TASOR2, TAX1BP3, TCEAL9, TCERG1, TCP1, TDG, TENT4A, TIMM13,
TMEM147, TNNC2, TNNI1, TNNT1, TP53BP1, TRAF5, TSR1, TTC39A, TTN, TYMP, TYMS, U2SURP, UBR4, UCP2, UGT2B17, UMPS, USP47, USP48, VCAM1, WDR3, WT1, ZZEF1

Down-regulated or lower (242):
SPRED2, TAGLN2, LDLR, CXADR, DKK3, ACSL3, CDK14, TMC5, TACSTD2, MSMO1, DUSP4, EGR3, CIRBP, BAMBI, UPP1, ADAMTS1, BNIP3, PLAUR, ARHGAP29, KLF9, SORBS2, FST, ADIRF, RBP4, TOX3,
SEL1L3, NDRG1, SLC2A1, DNAJB9, RGCC, FHL1, LITAF, PLPP3, C5AR1, MT1G, RAMP1, TGFA, SGCE, TES, KLF5, CYP4B1, ATF3, ALOX5, FKBP1B, TMEM45A, PDE4D, STK17A, DUSP5, ARL4A, PRKCB,
RGS4, ENC1, HSD17B6, TF, RCAN1, EPHA2, CEACAM6, CLDND1, SQOR, IL1RN, ARID5B, INHBA, BTG1, CD300A, FPR1, LSM5, CRIP2, NRN1, SERPINB5, S100A12, EMP1, SORL1, F3, HERPUD1, TREM1,
SLC15A2, SERPINB1, NFIL3, CEBPD, ACTG2, FGFBP1, EVI2A, SLC2A3, MT1M, MMP12, FZD6, TGFBR2, DDIT3, FEZ1, FLRT3, GAP43, LRRN3, CHRDL1, S100A9, PRKCA, EPS8, ARHGEF2, PTX3, IKZF1, DKK1,
SLC1A4, SCRG1, CXCL8, LILRA2, PITPNC1, DEFB1, CD52, HES1, RNASET2, PERP, TIPARP, APOLD1, CEMIP, TNFRSF12A, CCN2, TGIF1, TFPI2, AREG, S100P, TXNIP, CNN1, SMAGP, NT5E, DDB2, ITGA6,
FOSL1, SAT1, HOPX, PLLP, SCD, INSIG1, SLPI, LPAR6, SYBU, PPP1R3C, RAP1GAP2, PTGS2, ERO1A, FAM107A, CPA3, KCTD12, EGR1, CAV2, THBD, SNCA, CARHSP1, GNAQ, CCK, JAG1, MAFF,
GUK1, CRYBG1, TSPAN1, LYZ, TM4SF1, PLCB1, GLRX, CAV1, KLF10, HBEGF, AHNAK2, CSGALNACT1, GALNT3, SPRY2, GNG11, CDKN1A, TRIB1, CPE, LY86, PHLDA1, EFNB2, GADD45B, AKAP12, PMAIP1, GPRC5A,
MAL, DYRK3, PHF20, FBP1, MCL1, IER3, FYN, IDI1, ALDOC, ELF3, KRT5, ENO2, CRIP1, GPM6B, ADD3, PJA2, CSTA, PNMA2, HAL, AQP3, NCF2, BNIP3L, LAMA3, GSDME, CFD,
SLC1A1, WFDC1, RGS2, S100A8, MICAL2, ANXA1, PHLDA2, STN1, KLF2, ZBTB18, CD55, ANXA3, GEM, ALDH1A3, ADA2, OLFM4, MYH11, MXI1, DDIT4, RASSF2, FABP7, ADGRE5, CDC42EP3, NEBL, TFPI,
ELK3, LMO3, TOB1, SDC4, STOM, NR4A2, FGG, DUSP6, TMT1A, DCBLD2, SMYD2, CAST, CAMK2N1, KRCC1, UGCG, SMURF2, IRS2

Set: Batimastat
